Organism: Homo sapiens
Source: Enrichr library LINCS L1000 Chem Pert
Set type: genes differentially expressed after treatment with a drug or compound
Resource: https://clue.io/

Up-regulated or higher (107):
ALPG ANXA2P1 ARHGAP6 ARID1A ARSD ATF1 BAP1 BCL7C BSPRY C6orf62 CAPN1 CAPN10 CCL25 CCNA2 CCNC CDO1 CENPC CEP104 CETN1 CGGBP1 CLCN7 CLPX COMMD4 CRLF1 DBI
DDX4 DICER1 DNAJC9 DSG2 DTL DVL1 EDA2R EHD2 EIF1AX EML3 ERAP1 FERMT2 FLT1 FUBP1 GAPDH GNAI2 GPC1 GPC4 GPER1 H2BC8 HNRNPH3 HSP90B1 HSPH1 IGHM IL20RA
IRF5 ITGA2B KHNYN KNG1 KPNA6 KRT10 LAMA2 LHX1 LOC145678 LPAR2 MELK MPP3 MRM1 MRPL12 MSH6 NPEPL1 NR0B1 NR4A2 NREP NTRK1 NTRK2 OR7C1 PCBP2 PKLR PKP3
PLPBP PLXNA1 PNP PPIA PPP1R14B PPP4C PTK2B PTMA RAD50 RASL10A REEP4 RFPL2 RGS5 RPA1 RPL18 SLC3A2 SMC1A SOX11 SPACA9 ST6GALNAC2 SUGCT SYNE2 TAF1A TAPBPL TAX1BP1
TEX264 TMCC1 TNFAIP8 TRAPPC3 WNT7A WSB2 ZNF586

Down-regulated or lower (83):
ACOT7 ACTL8 ADH5 ADK ALDH1A3 ALOX5AP AMACR AOX1 APOOL ARFIP1 ARHGAP25 ARHGAP26 ART3 ASAP3 ATF4 ATP9A B4GALT7 BFAR BHLHE40 BMAL1 C14orf93 C2 CACNA1A CALML5 CCL18
CCL5 CDK17 CENPS CETN3 CHD8 CHN2 CIB2 CITED2 CPS1-IT1 CSNK1G1 CTTN CYP2A7 DNAJC4 EHMT1 EIF2B3 ELAVL4 EPB41L2 FBN2 FBXL12 FGF5 FGFR2 FKBP4 FZD1 GNA11 GNAT1
GNG5 GRID2 GRM5 GRM7 HBS1L HCN2 HLA-DOA HMGCR IFNA2 KAZN KIAA0753 LAMA3 LAMP5 NHLRC2 NOP14-AS1 NOX1 NPRL2 NTRK2 OR10J1 PIK3C2B PRKACA PTK2 RAB27A RAI14 RRP8
SATB1 SH3BP5 SLC5A6 TEAD3 TENT4A TRIM13 ZSCAN12 ZYX

Set: CPC014 ASC 24H-s1142-10.0
